Gene list: CPC006 H1299 6H-rho kinase inhibitor iii [rockout]-10.0
Species: Homo sapiens
Database: Enrichr library LINCS L1000 Chem Pert
Set type: genes differentially expressed after treatment with a drug or compound
Resource: https://clue.io/

Up-regulated or higher (63):
CNPPD1 HAVCR1 CYP3A43 ARID4B NIPSNAP1 CEND1 NOS3 TBC1D1 KRT12 LHFPL6 ENSA GRM1 SLC35F6 ZWILCH B9D2 H2BC8 HEXB IKZF1 IRS2 PTPN22 CALM1 ARMC6 EIF3M MTF2 CACNA1A
CARD8 KLF3 ENTPD4 KDR PIGF SERPINE1 NOP14-AS1 GABRP ALOX5AP ALG8 OR1D2 CEP68 ZXDC HIP1 DTNA ADCYAP1 TALDO1 CLDND1 EPS8L2 AGER COPS8 CFH CLU CALHM2 ACAA2
AP3D1 ATP5MJ MIA2 HTR5A ZWINT TANC2 CLEC10A ATXN2L FOXG1 ITIH2 TNFAIP8 KIF1C BEX4

Down-regulated or lower (124):
- NPRL3 (NPR3 like, GATOR1 complex subunit)
- RARB (retinoic acid receptor beta)
- ZPBP (zona pellucida binding protein)
- BIRC3 (baculoviral IAP repeat containing 3)
- IMPG1 (interphotoreceptor matrix proteoglycan 1)
- CAPRIN1 (cell cycle associated protein 1)
- PRKCI (protein kinase C iota)
- BICD2 (BICD cargo adaptor 2)
- SNTB2 (syntrophin beta 2)
- ALMS1 (ALMS1 centrosome and basal body associated protein)
- ATP6V0E1 (ATPase H+ transporting V0 subunit e1)
- SEC61A2 (SEC61 translocon subunit alpha 2)
- KARS1 (lysyl-tRNA synthetase 1)
- H2BC5 (H2B clustered histone 5)
- ZNF783 (zinc finger protein 783)
- KRTAP9-9 (keratin associated protein 9-9)
- CCL2 (C-C motif chemokine ligand 2)
- TLE1 (TLE family member 1, transcriptional corepressor)
- ZZEF1 (zinc finger ZZ-type and EF-hand domain containing 1)
- HDGFL3 (HDGF like 3)
- GATA1 (GATA binding protein 1)
- KCNK5 (potassium two pore domain channel subfamily K member 5)
- CARTPT (CART prepropeptide)
- FLJ11292
- TAPBPL (TAP binding protein like)
- MEAK7 (MTOR associated protein MEAK7)
- FOXC2 (forkhead box C2)
- ARHGAP12 (Rho GTPase activating protein 12)
- CHM (CHM Rab escort protein)
- DHRS2 (dehydrogenase/reductase 2)
- ARHGAP33 (Rho GTPase activating protein 33)
- ADSL (adenylosuccinate lyase)
- DIAPH1 (diaphanous related formin 1)
- FN1 (fibronectin 1)
- BATF (basic leucine zipper ATF-like transcription factor)
- ZNF79 (zinc finger protein 79)
- ITGA8 (integrin subunit alpha 8)
- C1orf54 (chromosome 1 open reading frame 54)
- CDC42 (cell division cycle 42)
- EDNRB (endothelin receptor type B)
- MAMLD1 (mastermind like domain containing 1)
- KCNA2 (potassium voltage-gated channel subfamily A member 2)
- ZYX (zyxin)
- HBB (hemoglobin subunit beta)
- BFAR (bifunctional apoptosis regulator)
- GPRASP3 (G protein-coupled receptor associated sorting protein family member 3)
- ACSL5 (acyl-CoA synthetase long chain family member 5)
- NALF2 (NALCN channel auxiliary factor 2)
- CEP43 (centrosomal protein 43)
- HADHA (hydroxyacyl-CoA dehydrogenase trifunctional multienzyme complex subunit alpha)
- ADGB (androglobin)
- ARMH3 (armadillo like helical domain containing 3)
- ALDH4A1 (aldehyde dehydrogenase 4 family member A1)
- TRAPPC3 (trafficking protein particle complex subunit 3)
- BLOC1S1 (biogenesis of lysosomal organelles complex 1 subunit 1)
- FEZ2 (fasciculation and elongation protein zeta 2)
- AKR7A3 (aldo-keto reductase family 7 member A3)
- ACSF2 (acyl-CoA synthetase family member 2)
- GNL3L (G protein nucleolar 3 like)
- ZNF84 (zinc finger protein 84)
- NRG1 (neuregulin 1)
- TIMM9 (translocase of inner mitochondrial membrane 9)
- BAZ1B (bromodomain adjacent to zinc finger domain 1B)
- ZNHIT6 (zinc finger HIT-type containing 6)
- ABCA5 (ATP binding cassette subfamily A member 5)
- ATN1 (atrophin 1)
- ASB9 (ankyrin repeat and SOCS box containing 9)
- CYP2C9 (cytochrome P450 family 2 subfamily C member 9)
- FKBP1A (FKBP prolyl isomerase 1A)
- PSG3 (pregnancy specific beta-1-glycoprotein 3)
- WSB1 (WD repeat and SOCS box containing 1)
- ZNF839 (zinc finger protein 839)
- GTF3C5 (general transcription factor IIIC subunit 5)
- CASP1 (caspase 1)
- P2RY13 (purinergic receptor P2Y13)
- HCG4B (HLA complex group 4B)
- HESX1 (HESX homeobox 1)
- ZNHIT2 (zinc finger HIT-type containing 2)
- CARMIL1 (capping protein regulator and myosin 1 linker 1)
- ZNHIT1 (zinc finger HIT-type containing 1)
- KDM4A (lysine demethylase 4A)
- AQP1 (aquaporin 1 (Colton blood group))
- CLCN6 (Cl-/H+ antiporter 6)
- GPR65 (G protein-coupled receptor 65)
- BAZ2A (bromodomain adjacent to zinc finger domain 2A)
- MOG (myelin oligodendrocyte glycoprotein)
- POLR1HASP (POLR1H antisense, pseudogene)
- KLC1 (kinesin light chain 1)
- ABHD2 (abhydrolase domain containing 2, acylglycerol lipase)
- ZNF93 (zinc finger protein 93)
- CAPNS1 (calpain small subunit 1)
- GULP1 (GULP PTB domain containing engulfment adaptor 1)
- PRLH (prolactin releasing hormone)
- ITFG2 (integrin alpha FG-GAP repeat containing 2)
- CYP3A43 (cytochrome P450 family 3 subfamily A member 43)
- CA14 (carbonic anhydrase 14)
- RABGAP1L (RAB GTPase activating protein 1 like)
- TAFAZZIN (tafazzin, phospholipid-lysophospholipid transacylase)
- BIN3 (bridging integrator 3)
- ATRX (ATRX chromatin remodeler)
- ZP2 (zona pellucida glycoprotein 2)
- TGM2 (transglutaminase 2)
- CYP1A1 (cytochrome P450 family 1 subfamily A member 1)
- AAK1 (AP2 associated kinase 1)
- APEH (acylaminoacyl-peptide hydrolase)
- DKC1 (dyskerin pseudouridine synthase 1)
- CCT8L2 (chaperonin containing TCP1 subunit 8 like 2)
- GINS2 (GINS complex subunit 2)
- ZRSR2 (zinc finger CCCH-type, RNA binding motif and serine/arginine rich 2)
- CLCN7 (Cl-/H+ antiporter 7)
- ADD1 (adducin 1)
- ZSCAN12 (zinc finger and SCAN domain containing 12)
- B4GALT3 (beta-1,4-galactosyltransferase 3)
- CDH9 (cadherin 9)
- ZNRF4 (zinc and ring finger 4)
- ZSCAN16 (zinc finger and SCAN domain containing 16)
- DNAH9 (dynein axonemal heavy chain 9)
- ATP2A3 (ATPase sarcoplasmic/endoplasmic reticulum Ca2+ transporting 3)
- BLNK (B cell linker)
- CDC42EP1 (CDC42 effector protein 1)
- HMBS (hydroxymethylbilane synthase)
- WWOX (WW domain containing oxidoreductase)
- ATXN7L1 (ataxin 7 like 1)
- BMP3 (bone morphogenetic protein 3)
